Modules of co-essential genes from genome-wide CRISPR screens of cancer cell lines (Wainberg and others, 2021)
Organism: Homo sapiens

Module 1360 (enriched for ribosomal large subunit assembly): BOP1, CCDC137, DDX21, FTSJ3, NIFK, NIP7, NOL12, NOP16, NOP2, PAPD5, RPF1, RPF2, RPL28, RRS1, WDR89, ZCCHC7
Module 1361: ARID3C, C4orf19, DCAF6, FAM166B, HTR7, NOS1AP, OR52N4
Module 1362 (enriched for anaphase-promoting complex): ACTR1A, ANAPC13, ANAPC15, ANAPC5, DCTN2, DYNC1LI2, GSG2, MAD2L1BP, NDE1, SGOL1, SGOL2, SKA1, SKA3, SPAG5, TRNAU1AP, UBE2C, UBE2S
Module 1363 (enriched for enzyme regulator activity): NAGPA, NPIPA7, OR5K4, PRPSAP1, SLFN14, TRAT1
Module 1364: AGAP4, CBWD6, CTAGE4, FAM90A1, GOLGA8O, MTRNR2L2, NPIPB6, NPM1, OR4F5, TBC1D3, ZNF486, ZNF506, ZNF705D
Module 1365: CCNG2, DLX5, IFIT5, LHPP, NR1H3, OR51D1, RESP18, SH3RF1
Module 1366: FAM126A, FZD5, GUCY1A3, KATNBL1, NR3C2, SLN, UBAP1L
Module 1367 (enriched for intracellular receptor signaling pathway): ANKRD30B, INPP5K, KRIT1, NR4A2, NR5A2, VGLL2
Module 1368 (enriched for positive regulation of JAK-STAT cascade): ERBB4, KRTAP19-5, LOR, NRF1, PILRB
Module 1369 (enriched for cholesterol efflux): ABCG4, ANKK1, APOA1, BACE1, C11orf88, CCDC153, CLDN25, COLCA2, CRYAB, DSCAML1, EXPH5, GUCY1A2, HSPB2, HTR3A, MPZL2, MPZL3, NRGN, NXPE1, NXPE4, PCSK7, PHLDB1, PIH1D2, RNF214, TIMM8B, TMPRSS5, UPK2
Module 1370 (enriched for structural constituent of eye lens): ABCB6, ACADL, ASIC4, CHRND, CPO, CRYGA, CRYGB, CXCR2, DNAJB2, ERBB4, FAM134A, FBXO36, GPBAR1, LANCL1, MARCH4, MOGAT1, MREG, NRP2, PECR, PIKFYVE, PNKD, SLC11A1, SPAG16, TMBIM1, TNP1, TRAK2, VIL1, WNT10A
Module 1371 (enriched for dephosphorylation): AKR1C3, C1QL3, CAMK1D, CASC10, DHTKD1, KLF6, NT5C1A, PFKFB3, SPAG6, SPICE1, ZNF154
Module 1372 (enriched for endochondral ossification): IMPAD1, NT5C1B, OR52A5, PPARA, SLC25A34
Module 1373 (enriched for cholesterol efflux): ABCG4, ACAD8, ADAMTS15, ADAMTS8, APLP2, APOA1, C11orf45, CCDC153, DSCAML1, ESAM, FXYD6, GLB1L3, GRIK4, IGSF9B, KCNJ1, MFRP, NTM, OR10G9, PANX3, SNX19, SPATA19, THYN1, TMEM136, TRIM29, USP2
Module 1374 (enriched for positive regulation of Rho protein signal transduction): GPR20, NTN4, OLFM1, OR1B1, PSAT1, RAG2
Module 1375: GLRB, MSH6, NUB1, TXLNB, ZBTB41, ZNF529, ZNF610
Module 1376 (enriched for developmental growth): CBLN4, GNAS, MAP7D1, NUDCD1, SH3D21, ZCCHC17
Module 1377: ADRB1, IDUA, LMX1A, NKX6-2, NUDT1, S100P, SYCE1, ZNF512B
Module 1378 (enriched for protein-containing complex): B2M, CALM3, LRP12, NUDT6, PTGS2, SCP2, VWCE
Module 1379 (enriched for TBP-class protein binding): ACTR10, ATP6V1D, CCNK, CINP, CPSF2, DDX24, DICER1, DYNC1H1, EIF2B2, EIF2S1, EIF5, EXOC5, GTF2A1, LRR1, MED6, MNAT1, NRDE2, POLE2, PSMA3, PSMC1, PSMC6, RBM25, SCFD1, SNAPC1, SNW1, TRMT5, WARS
Module 1380 (enriched for cellular zinc ion homeostasis): ATOX1, NXT1, SLC39A10, SLC39A6
Module 1381 (enriched for bile acid and bile salt transport): CCDC23, CLEC7A, COPS7B, GUCY2C, MANSC4, OLR1, SESTD1, SLCO1A2, SLCO1B1, SPAG16, TAS2R50
Module 1382: GABRG1, HSBP1L1, IFI27L2, MN1, ONECUT3, SIGLEC15, SLC35E4, TMEM158, UBE2W
Module 1383 (enriched for regulation of immune response): BATF2, CD47, CFHR1, CLEC2D, CXCL11, GULP1, IFITM1, PKIB, POLR3H, SMKR1, TCN1, TMEM67, TYROBP, ZFP91
Module 1384 (enriched for protein kinase C binding): FAM118B, FEZ1, OPCML, OR6M1, OR6X1, OR8B4, PANX3, PATE3, PKNOX2, SIAE, TIRAP
Module 1385 (enriched for heart looping): A4GNT, CCDC39, CHST2, CPA3, ERICH6, GK5, GPR87, GRK7, MFSD1, NPHP3, OR10A4, PLSCR2, PXYLP1, SCHIP1, SELT, TFDP2, TRPC1
Module 1386 (enriched for cellular response to dexamethasone stimulus): EFCAB2, OR10AG1, OR5AR1, SERPINF1, SMYD3
Module 1387: DEFA1, EDN3, EGFL8, GBP6, HP, HSD17B7, IER3, MRPS27, OR10C1, PPIAL4D, ZNF705A
Module 1388 (enriched for nervous system process): ACOX3, ADD1, APBB2, ATP10D, BEND4, C4orf19, CCKAR, CHRNA9, CNGA1, CORIN, CWH43, EVC2, FRYL, GABRB1, GABRG1, KCNIP4, KCTD8, KLHL5, LGI2, MAN2B2, MFSD10, MRFAP1L1, N4BP2, NIPAL1, NWD2, OCIAD1, PGM2, POLN, PPP2R2C, RAB28, S100P, SH3BP2, SHISA3, SLAIN2, SLC10A4, SLC34A2, SMIM14, SORCS2, STIM2, TBC1D1, TBC1D19, TEC, TLR10, TLR6, TMEM156, TNIP2, TXK, WDR19, ZAR1, ZCCHC4, ZFYVE28
Module 1389 (enriched for positive regulation of DNA repair): CDS2, EGFR, MYL12A, OR11A1
Module 1390 (enriched for olfactory receptor activity): NIPSNAP3B, OR13C2, OR13C3, OR13C4, OR13C5, OR13D1, PPP3R2, SVEP1, TAL2, TMEM38B, TXNDC8
Module 1391 (enriched for detection of chemical stimulus involved in sensory perception of smell): BSPRY, C9orf43, C9orf84, DFNB31, HSDL2, KIAA0368, KIF12, MSANTD3, MUSK, OR13C4, OR13C8, OR1J4, OR1N2, OR2K2, PALM2, PAPPA, PTBP3, PTGR1, RABEPK, RNF183, SNX30, SVEP1, TMEM38B, TNFSF8, TXNDC8, ZBTB6, ZNF483
Module 1392 (enriched for synaptic transmission, cholinergic): LYPD1, OR13F1, RWDD4, TBC1D5, ZNF330
Module 1393 (enriched for positive regulation of protein dephosphorylation): CDCA2, HSBP1L1, OR1C1, OR1D5, OR5H15
Module 1394 (enriched for transmembrane signaling receptor activity): OR1E1, OR4C11, OR4C15, OR4C16, OR4P4, OR4S2
Module 1395: ARPC5L, ERMARD, FOXJ2, NR5A1, OR1L3, WFIKKN2, ZBTB26
Module 1396: HSDL2, MSANTD3, OR1L4, OR1L6, PI15, SNX30, WDR31, ZNF354A
Module 1397 (enriched for cardiac muscle cell differentiation): C3orf55, GREB1L, OR2AG1, OR8K1, SBK2, SOX6
Module 1398 (enriched for positive regulation of epithelial cell migration): EML5, OR2AG2, TAC1, TMEM72
Module 1399 (enriched for sensory perception of smell): AKIP1, C11orf16, MRGPRX1, OR2D2, OR51I1, OR5P2, RHOG, RNF141, SBF2, SYT9, TMEM9B, ZNF214
